Organism: Homo sapiens
Source: Harmonizome dataset Tahoe Therapeutics Tahoe 100M Perturbation Atlas
Set type: drug perturbation
Association: gene-drug perturbation associations by differential expression of gene following drug perturbation
Measurement: gene expression by RNA-seq

Increased expression (100):
MAGI2, HSP90AA1, ITPR1, DPYD, HMGA2, SIPA1L1, SDK1, IGFBP3, NHS, IMMP2L, GRB10, NRG1, GLCCI1, GLIS3, CAMK1D, LOC102724023, ZNF804A, AADAC, HIVEP2, FAM20C, MSRB3, CD55, RASAL2, PAPPA, PSD3,
EXT1, RAD51B, DST, MAML3, STXBP5, TANC2, RAI14, SP100, ZSWIM6, INTS6, PITPNC1, PLOD2, ABTB2, SAMD9, KYNU, PTK2, IFI44L, CDK14, GBE1, ATXN1, SUMF1, NTN4, ANTXR2, AKAP12, PMEPA1,
EFNA5, PDE4D, TFPI, MAP4K4, GPHN, GALNT18, SVIL, CACNA2D3, PTPRK, PDGFA, PRH1, GPC6, GAREM1, SRGAP1, TTC28, PLIN2, PTPRB, SLIT2, TFPI2, CEMIP, LGALS3, APBB2, MYO10, NBEA, KSR1,
MKLN1, PHF14, TIMP1, ANXA10, FBXL17, KAT6B, ASAP1, PHF3, PDLIM5, RPL35A, GREB1L, SCAPER, ALCAM, TRPS1, WWC2, SLC12A2, UBE2E2, HSPA1A, CDH13, CFAP96, EDIL3, PARP14, LRRFIP2, TMSB4X, CYB5R3

Decreased expression (100):
- HSP90B1 (heat shock protein 90 beta family member 1)
- GAPDH (glyceraldehyde-3-phosphate dehydrogenase)
- NAMPT (nicotinamide phosphoribosyltransferase)
- HSPA5 (heat shock protein family A (Hsp70) member 5)
- TMSB10 (thymosin beta 10)
- P4HB (prolyl 4-hydroxylase subunit beta)
- PCBP2 (poly(rC) binding protein 2)
- VIM (vimentin)
- GOLGA4 (golgin A4)
- GPRC5A (G protein-coupled receptor class C group 5 member A)
- KDM2A (lysine demethylase 2A)
- ELL2 (elongation factor for RNA polymerase II 2)
- UBC (ubiquitin C)
- MT2A (metallothionein 2A)
- ENO1 (enolase 1)
- PTMA (prothymosin alpha)
- CTNND1 (catenin delta 1)
- HIF1A (hypoxia inducible factor 1 subunit alpha)
- SERPINE1 (serpin family E member 1)
- CALU (calumenin)
- EEF2 (eukaryotic translation elongation factor 2)
- NDRG1 (N-myc downstream regulated 1)
- KDM3A (lysine demethylase 3A)
- SEC31A (SEC31 homolog A, COPII component)
- HSP90AB1 (heat shock protein 90 alpha family class B member 1)
- CALR (calreticulin)
- PDIA4 (protein disulfide isomerase family A member 4)
- NPC1 (NPC intracellular cholesterol transporter 1)
- FLNB (filamin B)
- RAB1A (RAB1A, member RAS oncogene family)
- OGA (O-GlcNAcase)
- ITGB1 (integrin subunit beta 1)
- RPLP2 (ribosomal protein lateral stalk subunit P2)
- SOD2 (superoxide dismutase 2)
- UBA6 (ubiquitin like modifier activating enzyme 6)
- CANX (calnexin)
- NCOA7 (nuclear receptor coactivator 7)
- EIF2AK3 (eukaryotic translation initiation factor 2 alpha kinase 3)
- TMEM263 (transmembrane protein 263)
- CD44 (CD44 molecule (IN blood group))
- HDLBP (high density lipoprotein binding protein)
- RPL31 (ribosomal protein L31)
- SRP54 (signal recognition particle 54)
- PDIA3 (protein disulfide isomerase family A member 3)
- NPM1 (nucleophosmin 1)
- SEC23A (SEC23 homolog A, COPII component)
- SLC6A6 (solute carrier family 6 member 6)
- SPAG9 (sperm associated antigen 9)
- PDIA6 (protein disulfide isomerase family A member 6)
- MON2 (MON2 regulator of endosome-to-Golgi trafficking)
- MYH9 (myosin heavy chain 9)
- FN1 (fibronectin 1)
- GNAS (GNAS complex locus)
- AHNAK (AHNAK nucleoprotein)
- SBF2 (SET binding factor 2)
- ACTG1 (actin gamma 1)
- EIF3B (eukaryotic translation initiation factor 3 subunit B)
- POTEF (POTE ankyrin domain family member F)
- OS9 (OS9 endoplasmic reticulum lectin)
- IER3 (immediate early response 3)
- IQGAP1 (IQ motif containing GTPase activating protein 1)
- ACBD3 (acyl-CoA binding domain containing 3)
- LOX (lysyl oxidase)
- SPRED1 (sprouty related EVH1 domain containing 1)
- RBM39 (RNA binding motif protein 39)
- ZNF292 (zinc finger protein 292)
- FAM13A (family with sequence similarity 13 member A)
- LMAN1 (lectin, mannose binding 1)
- SEC24A (SEC24 homolog A, COPII component)
- FOXO3 (forkhead box O3)
- PIK3C2A (phosphatidylinositol-4-phosphate 3-kinase catalytic subunit type 2 alpha)
- UBR5 (ubiquitin protein ligase E3 component n-recognin 5)
- HUWE1 (HECT, UBA and WWE domain containing E3 ubiquitin protein ligase 1)
- COPA (coat protein complex I subunit alpha)
- DYNC1H1 (dynein cytoplasmic 1 heavy chain 1)
- RABGEF1 (RAB guanine nucleotide exchange factor 1)
- CD109 (CD109 molecule)
- ACTR2 (actin related protein 2)
- GDI2 (GDP dissociation inhibitor 2)
- TBC1D8 (TBC1 domain family member 8)
- CLTC (clathrin heavy chain)
- RPS27A (ribosomal protein S27a)
- ANKRD11 (ankyrin repeat domain 11)
- MCL1 (MCL1 apoptosis regulator, BCL2 family member)
- KLF7 (KLF transcription factor 7)
- EIF1 (eukaryotic translation initiation factor 1)
- SUCO (SUN domain containing ossification factor)
- MARCHF6 (membrane associated ring-CH-type finger 6)
- RPS3 (ribosomal protein S3)
- RAB5A (RAB5A, member RAS oncogene family)
- FTL (ferritin light chain)
- ATP13A3 (ATPase 13A3)
- RPS29 (ribosomal protein S29)
- RPS19 (ribosomal protein S19)
- ZFC3H1 (zinc finger C3H1-type containing)
- GALNT2 (polypeptide N-acetylgalactosaminyltransferase 2)
- APP (amyloid beta precursor protein)
- GLG1 (golgi glycoprotein 1)
- GFPT1 (glutamine--fructose-6-phosphate transaminase 1)
- TM4SF1 (transmembrane 4 L six family member 1)

Gene set: Pimitespib_NCI-H1792
Pimitespib perturbation in NCI-H1792 cell line (Tahoe Therapeutics)
